NR4A3
Homo sapiens, Harmonizome dataset LINCS L1000 CMAP CRISPR Knockout Consensus Signatures

nuclear receptor subfamily 4, group A, member 3. This gene encodes a member of the steroid-thyroid hormone-retinoid receptor superfamily. The encoded protein may act as a transcriptional activator. The protein can efficiently bind the NGFI-B Response Element (NBRE). Three different versions of extraskeletal myxoid chondrosarcomas (EMCs) are the result of reciprocal translocations between this gene and other genes. The translocation breakpoints are associated with Nuclear Receptor Subfamily 4, Group A, Member 3 (on chromosome 9) and either Ewing Sarcome Breakpoint Region 1 (on chromosome 22), RNA Polymerase II, TATA Box-Binding Protein-Associated Factor, 68-KD (on chromosome 17), or Transcription factor 12 (on chromosome 15). Multiple transcript variants encoding different isoforms have been found for this gene. [provided by RefSeq, Mar 2010] (NCBI Entrez Gene Database, 8013)

Link: https://ncbi.nlm.nih.gov/gene/8013
Set type: gene perturbation
Association: gene-gene associations by differential expression of gene A following perturbation of gene B
Measurement: gene expression by L1000 assay

Increased expression (250):
SIRT3, A2M, RAPSN, PTCH1, USP7, ZDHHC6, PRKCA, SLIT2, XPO7, SPRED2, SRC, SERPINB9, NUCKS1, HPGD, PRKDC, ABCC3, PBX1, SFTPB, MOXD1, PRDX2, KIF20A, SRSF1, FGFR1, NELL2, OLFM1,
FANCL, KANK2, BCHE, SELENOP, SFTPA2, HOPX, CD200, MTMR11, ARNT2, TIMP3, AURKB, SNRPA, LGALS13, ALDH1A2, TNS1, FUS, KCNN4, STAT3, PAFAH1B1, LCP1, NR2F1, HMGB1, MEX3D, INSIG1, LIG1,
TIA1, CDC42EP4, DHRS3, GPC3, GANAB, RPS4Y1, CHI3L1, SRD5A1, EPHX3, GLS, TMEM45A, LTB, DLGAP5, NDNF, NID1, ENO2, BIRC5, DHRS11, SOX11, HMGN5, RHOA, SERPINE2, HAPLN1, CALML5, GSTA4,
STON1, NTS, ACP6, CD151, ISLR, PRKCB, HDAC1, LCK, NCAPD3, GABRE, FOXM1, MIA, NES, ANKRD10, ATP1A1, ASF1B, ITPR3, EMP2, RBM26, ZNF266, ICMT, BEX1, ENO1, HNRNPA3, KIF18B,
PAK1, FADS1, NFATC3, UBE2E3, CST6, CBR4, ECHDC2, TMEM204, HYOU1, SCGB1A1, RXRA, SLC23A2, DHCR7, ACADVL, TMX4, MGP, SUB1, SEPTIN10, RRM1, NCAPD2, PON3, CDC20, OLFM4, PLCB3, SLC16A1,
TNS3, DDHD2, ANGEL2, EPHX2, IGFBP5, CENPF, MMP2, ID1, CCL4, PER3, LRP4, PSMC3, PMF1, C1R, ADORA2B, RAB20, SDC3, OIP5, AKR1B10, ARID1A, FXYD6, HNRNPR, TMEM255A, LBR, NDC80,
KIF15, MCOLN1, RPS6KA1, PGC, COL4A3, P4HB, LMNB1, SFTPC, EZH2, SEMA3C, FCER2, GIMAP5, CNN3, CD8A, ZNF532, GAS2, LMO3, CACNA2D2, SRSF4, IL11RA, ORC1, TBL1X, IL27RA, EPHB2, PTK7,
STEAP3, ADAT1, HDAC3, ACTN4, DNAJA3, SEMA4C, ADGRG2, MARF1, FASN, C7, PTGIS, B3GNT1, SPOCK2, LANCL1, PIGG, SMCHD1, IL2RB, OGFOD3, GSTT1, GTSE1, SLC37A4, FBXO5, ALG8, MCM3, TRMT5,
SELENBP1, ALB, LGR5, VKORC1, AMPH, SNRPB, EPHX1, C8orf33, MKNK1, DIRAS3, SRP9, FUBP1, TAF9B, LUC7L3, RTN1, KDM5D, PRPF19, GPD1L, TRAF5, NCKIPSD, LPCAT1, PHACTR4, ENPP2, ANKS1B, SLC2A4RG,
SRSF11, ANP32A, FGG, JADE2, INPP5A, CAV1, ALDOC, NONO, BCOR, MLEC, TNC, SPINK5, TUSC3, CPB2, FOCAD, PTBP1, HLA-DPA1, SNX7, KHSRP, RBM6, RAD51AP1, PUF60, ALDH5A1, GPI, CD53

Decreased expression (250):
MAP7, IFI27, LCN2, CXCL8, SGK1, SCGB2A1, SERPINB2, PLK2, ATF3, PROM1, HTRA1, CRYAB, F2RL1, GADD45A, HSPB8, RND3, PERP, TPPP3, ISG15, SAT1, GALC, TFPI2, TUFT1, TACSTD2, CDKN1A,
PPP1R15A, SPATS2L, IER5, CYBA, KLK11, KRT23, IFI6, BAMBI, NRCAM, VNN1, CXCL1, RRAGD, S100A10, AREG, IFIT1, NEU1, TNNT1, KRT19, YPEL5, MYOF, SLC31A2, MAP1LC3B, PTP4A1, BASP1, FST,
DEFB1, SIK1, RIPK2, HMOX1, NT5E, S100A14, LXN, APOD, ANXA1, H1-2, TFF1, CTSD, ISG20, AOC1, HSPA1A, TJP2, MICB, GPRC5A, GPX3, H2BC5, TIMM22, AMOTL2, TSPAN1, COBL, INHBA,
S100A9, PTK2B, UGCG, TCN1, ANXA3, TNIP1, ADM, FOLR1, UBE2L6, MIR22HG, RGS4, NID2, ALDH1A1, NPC2, ATP6V1D, STC2, H2BC12, KLK10, ADAMTS1, HTATIP2, DKK1, DUSP1, TPD52L1, DAB2, SNHG32,
MAFF, QDPR, ZDHHC11, CA12, IGF2BP3, S100A8, SMPDL3A, FAM107A, SCGB1D2, AHR, PARP12, FTH1, TIPARP, CALB1, TENT5A, CRISP3, CLDN7, PTHLH, CRIP1, NNMT, PRSS23, NUPR1, EVI2A, MX1, SCGB2A2,
MORC4, CDV3, PDZK1, HSPA2, MYB, SNCA, TGFA, DNAJC6, PXDC1, IL1B, ATP5MJ, TAP1, SYNGR3, KLF4, EPCAM, DCN, MVP, STC1, SLC1A3, TM4SF1, GPNMB, GAS6, RTN2, UCP2, S100A11,
CXCL2, SLC2A10, FHL2, CAPN1, MMP1, CAPN3, SLC38A2, VAMP8, MT1M, WWC1, JUN, SERPINB1, ARHGAP29, MT1F, PLSCR1, PPA1, GJA1, ZIC1, PHYH, OAT, CYB5R1, CSRP2, ATP6V1G1, ALDH8A1, ANXA4,
FXR1, ECM1, ADIRF, IRF7, SLC1A1, MFAP5, SQOR, ASRGL1, IFT20, MGAM, SOD2, MT1E, NOTCH2NLA, KLF10, RAP1GAP2, BTG1, GYG1, IPO13, SQSTM1, FXYD3, ASPA, TRIM29, LGALS3, CFB, SERPINI1,
SERPINE1, NME5, PDE4DIP, CD36, DIO1, RGS10, CNTN1, RPS27L, PLAAT3, KCNJ16, ARHGEF2, VAV3, IFIT3, MBL2, STX3, MSRB2, PTGER4, RNASE1, WIPI1, PITX3, YRDC, MT1G, RRAD, CHAC1, CYP1A1,
DEPTOR, RALA, INPP4B, DDIT3, WASHC4, LRRC17, ARHGEF28, RRAGC, KYNU, GSTM3, MAST4, TNFRSF12A, HDAC9, FDX1, PSMB8, MBD2, MOK, RCAN1, SRPX, PMAIP1, NMRK1, GATA6, LRP2, CD55, PLOD2
